Gene list: bipolar disorder DOID-3312 human GSE12679 sample 770
Species: Homo sapiens
Database: Enrichr library Disease Perturbations from GEO
Study: GSE12679
Set type: genes differentially expressed in disease samples or models against controls
Resource: http://www.ncbi.nlm.nih.gov/geo/

Up-regulated or higher (380):
SMAGP, FAM107B, MRPL32, CDC26, SLC25A32, UBA52, PTTG1IP, CLDN11, UBE2Q2, COPS5, SYPL1, DEK, FAM228B, DLD, PET100, IFIT3, HIGD1B, TSG101, ATP5ME, SEC23B, NFXL1, UCP2, LYL1, METTL25, TTYH2,
SGK3, MYOT, TAX1BP3, NCOA4, GRAMD1C, PRR13, RBKS, CLDND1, CHMP4A, APOD, NDUFA3, DERA, ZNF320, IFI27L2, SMIM17, STOM, SGCG, XAF1, GPC2, TIMMDC1, CX3CR1, FAT1, SPHAR, EIF2A, HMGN3,
MCUR1, EFHD1, RPL24, CDKN1B, ACYP1, KIAA0232, GPC5, PRRG1, VBP1, ZNF658, CREBL2, CENATAC, BTBD3, TPTE2P1, TVP23B, KRT10-AS1, NHERF1, NDUFA6, CEBPZ, GLRX5, DDX5, TENM2, MMADHC, EIF3E, SUCO,
ALDH8A1, DCTN1-AS1, ITGAE, ENPP2, EPS8, AMMECR1L, PTN, PFDN4, UBL5, GPKOW, TTC8, PRR18, PET117, GLRX2, GRB14, CARD6, S100B, SEC11A, CDR1, DUSP28, MRPS14, C11orf96, TMEM126A, ATP6V0E1, GPR19,
RNF138, DSTNP2, COA5, ZNF286B, ENOPH1, ZNF638, SOX2-OT, PCDHB16, GGCT, BOD1, THBS2, ELOVL5, MOSMO, YES1, MT2A, SLC31A2, GPR37, HSPA2, ZCCHC24, ZNF536, COA3, CHRDL1, GPM6B, PIP4K2A, TMEM263,
AMY1A, EBNA1BP2, SNX6, PIN4, LOC286052, CT45A1, IL17D, FAM87A, MARCKSL1, GBE1, LOC100509093, ZBTB8A, C2orf80, RPS29, ID2B, TF, DENND2B, RBBP7, CLPX, PLS3, CLCF1, UGDH, TWIST1, SOX8, UNC5D,
ANXA4, HTRA1, MLH1, SERINC5, NEK7, NDRG1, PARP12, TMEM200B, H3P6, FIP1L1, SPCS1, PAM, ATP7A, CRTC3, NXPH1, ZNG1F, DCK, DNER, ATP5MK, SERPINB6, LBR, RAP1B, DROSHA, KLHL11, MANSC1,
CABLES2, MAFF, YTHDF1, TMOD1, TIGD1, GNG10, TMEM169, SLC16A1, IL34, ITM2A, C1D, MT1HL1, TBCA, CHCHD3, GJA1, ARHGAP5-AS1, CLSTN2, HHATL, PIGF, POC1B, LOC100289361, GPR137B, LOC389765, ARHGAP36, C16orf89,
TMEM268, DCBLD1, LRP4, UVRAG, CPSF3, MSANTD4, SLC39A10, ISOC1, LOC286161, OLIG1, NKAIN3, AGT, CTDSP1, RPL39, PRTFDC1, RAB10, IGFLR1, GGH, SKA2, RPS21, RWDD3, CFH, HOXC11, SNRPG, TMEM235,
FN1, RASAL1, PCSK1, FSAF1, CSRP2, PCDH12, NHP2, ERRFI1, LAMTOR1, SAP30L-AS1, ZMPSTE24, ARNT2, FBXO11, USP54, DPH3, ERBIN, RAB31, LOC100131607, FUNDC1, LAMP2, PTPRZ1, RPS25, SGK1, CHADL, MGST2,
SPECC1L, TMEM14B, CA2, HEATR5A, LAPTM4A, SMURF2, STRADB, OCIAD2, RND1, NIPBL, SQOR, SLC19A2, LOC284570, ALK, LOC644656, MIOS, REEP6, LARP6, FUT5, CCDC59, L3HYPDH, EVI2A, PLP1, DBNDD2, APLP1,
PPA1, UAP1, EFS, OTUD6B, NTPCR, PDHX, BNIP3L, SHISA4, RHOU, PABIR2, SLC1A3, GOLGA7, DEPTOR, DUSP6, SLC35G2, NOC3L, SLAIN1, SNHG8, KTN1, ETNPPL, NOL8, ATG101, ZHX2, TAC1, TJP1,
CNP, FNBP1L, C6orf47, YBX1, ZNF436-AS1, PTPDC1, RPL36AL, MRPL53, SECISBP2L, TMBIM4, ENPP4, MAL, HSPE1, LY75, SPIN4, TUBB2B, LRRC3B, TRAM1L1, METTL1, ASPA, TUFM, LYPLA2P1, PPP3CA-DT, TMCC3, FLRT1,
RAP2C, TRIL, RHOG, CETN3, RASAL3, ENDOD1, OARD1, LOC728903, RGS19, DCPH1, STAT3, TUBB4A, IK, PUS7, AGPAT4, CYP27A1, ZNF432, FAM110C, DPM3, KCTD12, SF3A2, RPS3, SLC17A6, KHDRBS2, SPARC,
TMEM258, NIM1K, MLF2, OPTN, ZSCAN16, ANKRA2, LOC100506948, PIGP, RRP15, SELENOP, ANKRD27, POMP, DPYSL2, UPF3B, BBS2, IER3, RELL1, TCEAL9, ITGAV, HEPACAM, TRAPPC2, ZNF791, RAB2B, ELOVL7, APTR,
IFIT1, CTSL, OR2L13, LINC00844, CHSY1

Down-regulated or lower (220):
FKBP1B, SPATS2, NSUN5P2, GPX1, RPP40, RPL8, MALAT1, WASH3P, NPIPB5, SLC29A3, SACS, NPY, DND1, NELL2, LOC346887, INAFM1, DIRAS2, FJX1, ATP6AP1, LOC645166, HTRA2, FOLR1, ZNF830, HARS1, FBXO31,
RILP, LOC101928476, LOC728024, CREG2, NSUN5P1, PTGES2, APOBEC2, RASGRP1, EPN3, TXNDC12, ACTR10, CHMP1A, LOC100505942, RAB3A, GSTK1, MTFP1, LRRN3, SYT1, VARS2, TBCK, LOC101928307, GABBR2, DPY30, RPLP0, PJA2,
COPG2IT1, VSNL1, PPL, AHSA1, SV2A, SHLD2, RUNDC3A, RNASEK, ADRM1, SARS2, LOC100287689, ZNF18, KPTN, ALKBH6, LOC101928718, GOT2, CHST10, PAK5, TMEFF2, CAMK1D, LDHA, BMP15, KCNS1, OAT, NARF,
RASL10A, ENTREP2, MAGI2, NHEJ1, CKMT1A, CCDC24, APEH, CBLN2, IGLON5, RPL6, ANKRD20A9P, GPRASP2, OXLD1, FNDC9, VPS11, ZG16B, CDIPT, NHLH1, LOC100288745, FIGN, GPS2, LOC100131864, KIAA0319, NME1-NME2, BTBD1,
RGS7BP, TCTN3, CEACAM19, MAPK9, TMEM132D, PEG3, CRBN, MZF1, PAFAH1B3, SLC8A2, ZNF285, PLCB1, CES4A, RAB11FIP5, RPTOR, LOC729732, PKD1P1, RASEF, TAFA1, NPTX2, MYL6B, GLA, RIIAD1, SYAP1, SIDT2,
AMPD2, GPRASP1, OVGP1, LIN7B, GAPDHP62, ECHS1, TESPA1, GABRB1, EMILIN3, ZNF232, SYT3, ASS1, PCOLCE-AS1, SLC25A46, NECAB2, WDR13, LZTS3, KIAA0753, ARL9, FTX, SERPINI1, CPT1C, LOC101929681, LOC100287529, ADPRS,
FNDC4, LOC100287676, DLGAP1-AS3, NDUFAF2, RUVBL2, NDUFA12, RAB26, LOC100507501, SYT4, CXCL14, SLC2A6, QARS, GOLGA2P7, SPATA2L, CAMKV, B3GALT6, MRM3, UNC5A, LOC100505608, EPDR1, ALDOC, JPH4, UQCRC1, OPCML, RAP1GAP2,
TRAPPC5, ZNF213, MATCAP1, SMIM10L2B, LOC90784, ZNF511, RSPH1, CXCL9, VPS16, SCN2A, TUBB3, ENHO, IFNA13, WDR54, CLCN3, IARS2, TSPAN13, ANXA6, OLFM3, CHST15, CNTN3, LOC285178, CAMLG, TMEM223, LOC100131303,
UTP4, BTN3A2, BOLA3, TIGD5, LOC100996286, SANBR, DPY19L2P2, ANKRD36B, SAC3D1, USP5, LOC100507395, NUBP2, MYCBP2, NAP1L3, GRAMD1B, IRF2BPL, GPN2, MICU2, SNRNP25, PI4K2A
